Organism: Homo sapiens
Source: Enrichr library LINCS L1000 Chem Pert
Set type: genes differentially expressed after treatment with a drug or compound
Resource: https://clue.io/

Up-regulated or higher (50):
- AQP3 (aquaporin 3 (Gill blood group))
- MYC (MYC proto-oncogene, bHLH transcription factor)
- PNRC1 (proline rich nuclear receptor coactivator 1)
- DCN (decorin)
- TBC1D9 (TBC1 domain family member 9)
- ERBB3 (erb-b2 receptor tyrosine kinase 3)
- NEDD9 (neural precursor cell expressed, developmentally down-regulated 9)
- FBXO21 (F-box protein 21)
- TACSTD2 (tumor associated calcium signal transducer 2)
- CD9 (CD9 molecule)
- FGFR2 (fibroblast growth factor receptor 2)
- TSPAN12 (tetraspanin 12)
- IGFBP7 (insulin like growth factor binding protein 7)
- TXNIP (thioredoxin interacting protein)
- CCNG2 (cyclin G2)
- CTDSP2 (CTD small phosphatase 2)
- QPCT (glutaminyl-peptide cyclotransferase)
- LGALS3 (galectin 3)
- BTG2 (BTG anti-proliferation factor 2)
- DSP (desmoplakin)
- CLC (Charcot-Leyden crystal galectin)
- NBR1 (NBR1 autophagy cargo receptor)
- TP53 (tumor protein p53)
- TRIM8 (tripartite motif containing 8)
- MXI1 (MAX interactor 1, dimerization protein)
- KRT18 (keratin 18)
- TFAP2B (transcription factor AP-2 beta)
- TRAPPC6A (trafficking protein particle complex subunit 6A)
- KRT19 (keratin 19)
- PPL (periplakin)
- SLC38A1 (solute carrier family 38 member 1)
- PTER (phosphotriesterase related)
- EXPH5 (exophilin 5)
- SH3YL1 (SH3 and SYLF domain containing 1)
- PDZK1IP1 (PDZK1 interacting protein 1)
- PMP22 (peripheral myelin protein 22)
- TRIM2 (tripartite motif containing 2)
- GREM1 (gremlin 1, DAN family BMP antagonist)
- PDCD4 (programmed cell death 4)
- CDH1 (cadherin 1)
- ALDOA (aldolase, fructose-bisphosphate A)
- LUM (lumican)
- HSPA2 (heat shock protein family A (Hsp70) member 2)
- MAL (mal, T cell differentiation protein (MAL blood group))
- RPL38 (ribosomal protein L38)
- SCUBE2 (signal peptide, CUB domain and EGF like domain containing 2)
- MYO6 (myosin VI)
- MAPT (microtubule associated protein tau)
- PPIC (peptidylprolyl isomerase C)
- MMP7 (matrix metallopeptidase 7)

Down-regulated or lower (43):
- LPAR6 (lysophosphatidic acid receptor 6)
- MAGEA3 (MAGE family member A3)
- CORO1A (coronin 1A)
- APOE (apolipoprotein E)
- DKK1 (dickkopf Wnt signaling pathway inhibitor 1)
- G0S2 (G0/G1 switch 2)
- PSMB5 (proteasome 20S subunit beta 5)
- ASCL1 (achaete-scute family bHLH transcription factor 1)
- ABCB6 (ATP binding cassette subfamily B member 6 (LAN blood group))
- CXCL10 (C-X-C motif chemokine ligand 10)
- GCH1 (GTP cyclohydrolase 1)
- EPHA3 (EPH receptor A3)
- OXA1L (OXA1L mitochondrial inner membrane insertase)
- CA12 (carbonic anhydrase 12)
- VWA1 (von Willebrand factor A domain containing 1)
- AGT (angiotensinogen)
- GTF2A2 (general transcription factor IIA subunit 2)
- TCN1 (transcobalamin 1)
- PLN (phospholamban)
- PRR16 (proline rich 16)
- CCR5 (C-C motif chemokine receptor 5)
- TLR4 (toll like receptor 4)
- TIGAR (TP53 induced glycolysis regulatory phosphatase)
- HMGCS2 (3-hydroxy-3-methylglutaryl-CoA synthase 2)
- SERPINA1 (serpin family A member 1)
- APOA2 (apolipoprotein A2)
- HIGD1A (HIG1 hypoxia inducible domain family member 1A)
- TMEM70 (transmembrane protein 70)
- ENG (endoglin)
- C7 (complement C7)
- RAB5IF (RAB5 interacting factor)
- AK1 (adenylate kinase 1)
- COTL1 (coactosin like F-actin binding protein 1)
- MAGEA6 (MAGE family member A6)
- GBP1 (guanylate binding protein 1)
- EFNB2 (ephrin B2)
- TFRC (transferrin receptor)
- AHSG (alpha 2-HS glycoprotein)
- BAG2 (BAG cochaperone 2)
- DLK1 (delta like non-canonical Notch ligand 1)
- MLLT11 (MLLT11 transcription factor 7 cofactor)
- TBX2 (T-box transcription factor 2)
- JMJD6 (jumonji domain containing 6, arginine demethylase and lysine hydroxylase)

Set: LJP007 MCF7 24H-GSK-1059615-0.04
